Organism: Homo sapiens
Source: Enrichr library LINCS L1000 Chem Pert
Set type: genes differentially expressed after treatment with a drug or compound
Resource: https://clue.io/

Up-regulated or higher (127):
ACBD3, ACKR3, ADAMTS1, AGR2, ALCAM, ANK2, ANKRD10, AQP1, ARMCX1, ATM, BBX, BHLHE41, BNIP3L, BTG1, BTG2, CCNG2, CD24, CD55, CD59, CDH1, CDK5RAP3, CHGB, COQ8A, DBT, DDIT4,
DDR1, DDX5, DEPP1, DNAJC6, DSP, DUSP1, EGR1, ERBB2, ERBB3, ERBB4, ESR1, FABP4, FADS1, FOXO4, GATA3, GRN, GSN, H1-2, H2AC6, HDAC6, HES1, HLA-DQA1, HMGCS1, HNRNPH1, HOOK2,
HSPA2, IDI1, IER3, IGFBP4, INSIG1, INSR, IRS2, ITGA6, ITGB5, KLHL24, KRT14, KRT6B, LAMA3, LPIN1, LTB, LTF, LYZ, MAPT, MARCHF8, MCL1, MFAP5, MMP12, MX1, MXI1, MYLK,
NFKBIA, NPIPB3, NR4A1, NR4A2, NRIP1, OSBPL10, PAWR, PDCD4, PHYH, PILRB, PIP, PLCB4, RASA4, RELB, RFX5, RGS5, RHOQ, SC5D, SCD, SCGB1D2, SCGB2A2, SELENOP, SGK1, SH3YL1, SIK1,
SLC39A6, SNHG32, SQLE, SQSTM1, SRGN, STK39, STXBP1, TAX1BP1, TBC1D9, TFAP2B, TFF1, TMCC1, TOB1, TPP1, TSC22D3, TTC3, TXNIP, VIM, VTCN1, WDR45, WIPI1, XIST, YPEL5, ZBTB18, ZFP36L2,
ZNF652, ZNF91

Down-regulated or lower (85):
- GABPB1 (GA binding protein transcription factor subunit beta 1)
- ITGAE (integrin subunit alpha E)
- CUX2 (cut like homeobox 2)
- BCHE (butyrylcholinesterase)
- LDB2 (LIM domain binding 2)
- CDC20 (cell division cycle 20)
- POLE2 (DNA polymerase epsilon 2, accessory subunit)
- AUTS2 (activator of transcription and developmental regulator AUTS2)
- BTG3 (BTG anti-proliferation factor 3)
- FXYD6 (FXYD domain containing ion transport regulator 6)
- CEBPA (CCAAT enhancer binding protein alpha)
- PXMP2 (peroxisomal membrane protein 2)
- LMNB1 (lamin B1)
- FOXG1 (forkhead box G1)
- NES (nestin)
- NDN (necdin, MAGE family member)
- MINDY1 (MINDY lysine 48 deubiquitinase 1)
- STMN1 (stathmin 1)
- ENC1 (ectodermal-neural cortex 1)
- GINS2 (GINS complex subunit 2)
- KIF20A (kinesin family member 20A)
- JPT1 (Jupiter microtubule associated homolog 1)
- KIF14 (kinesin family member 14)
- COL2A1 (collagen type II alpha 1 chain)
- RACGAP1 (Rac GTPase activating protein 1)
- BIRC5 (baculoviral IAP repeat containing 5)
- RAB20 (RAB20, member RAS oncogene family)
- TMSB15A (thymosin beta 15A)
- CCNA2 (cyclin A2)
- CDC42EP3 (CDC42 effector protein 3)
- IGFBP2 (insulin like growth factor binding protein 2)
- OIP5 (Opa interacting protein 5)
- NLRP2 (NLR family pyrin domain containing 2)
- CDKN3 (cyclin dependent kinase inhibitor 3)
- EIF5 (eukaryotic translation initiation factor 5)
- LHX2 (LIM homeobox 2)
- GLRX2 (glutaredoxin 2)
- RALA (RAS like proto-oncogene A)
- MAGEA6 (MAGE family member A6)
- EPHA4 (EPH receptor A4)
- MT1M (metallothionein 1M)
- CDC6 (cell division cycle 6)
- FOXF1 (forkhead box F1)
- ZWINT (ZW10 interacting kinetochore protein)
- GGH (gamma-glutamyl hydrolase)
- MYCBP (MYC binding protein)
- MSMB (microseminoprotein beta)
- PRKACB (protein kinase cAMP-activated catalytic subunit beta)
- GTF2A2 (general transcription factor IIA subunit 2)
- EMG1 (EMG1 N1-specific pseudouridine methyltransferase)
- FKBP1A (FKBP prolyl isomerase 1A)
- PLK1 (polo like kinase 1)
- MYBL1 (MYB proto-oncogene like 1)
- NRGN (neurogranin)
- EFEMP1 (EGF-like fibulin extracellular matrix protein 1)
- GRWD1 (glutamate rich WD repeat containing 1)
- GTSE1 (G2 and S-phase expressed 1)
- CCK (cholecystokinin)
- COTL1 (coactosin like F-actin binding protein 1)
- ADH1C (alcohol dehydrogenase 1C (class I), gamma polypeptide)
- SPC25 (SPC25 component of NDC80 kinetochore complex)
- MAGEA3 (MAGE family member A3)
- PBK (PDZ binding kinase)
- PRIM1 (DNA primase subunit 1)
- RAD51C (RAD51 paralog C)
- NEK2 (NIMA related kinase 2)
- GAL (galanin and GMAP prepropeptide)
- HPGD (15-hydroxyprostaglandin dehydrogenase)
- TMEM158 (transmembrane protein 158)
- S100A8 (S100 calcium binding protein A8)
- TIMM8B (translocase of inner mitochondrial membrane 8 homolog B)
- MYBL2 (MYB proto-oncogene like 2)
- TAGLN2 (transgelin 2)
- CLTA (clathrin light chain A)
- ANP32E (acidic nuclear phosphoprotein 32 family member E)
- CD58 (CD58 molecule)
- GINS1 (GINS complex subunit 1)
- MRPS2 (mitochondrial ribosomal protein S2)
- LMO4 (LIM domain only 4)
- RFC3 (replication factor C subunit 3)
- COPS7A (COP9 signalosome subunit 7A)
- CFH (complement factor H)
- CDK1 (cyclin dependent kinase 1)
- ASF1A (anti-silencing function 1A histone chaperone)
- GALE (UDP-galactose-4-epimerase)

Gene set: LJP007 MCF7 24H-HG-14-10-04-10
